# CPC012 A549 6H-BRD-K86472598-10.0

Organism: Homo sapiens
Source: Enrichr library LINCS L1000 Chem Pert
Set type: genes differentially expressed after treatment with a drug or compound
Resource: https://clue.io/

Up-regulated or higher (160):
HEMK1, PLCB3, ERC2, KRT6A, OR10H2, KIF5C, IFI44L, RGS5, NR2F6, TRIM13, IGHM, AQP1, PLXNB1, RPL18, JPT2, RPA1, REEP5, HUNK, REEP4, NREP, MNAT1, NPEPL1, ZSWIM1, IFT122, ZNF512B,
SYNRG, TCF12, CCKBR, ARHGAP33, EPOR, AP2S1, CD44, NPM1, LAP3, BCL6, PPP1R14B, POLR2I, PNLIPRP2, CPD, AVEN, NABP1, SLC3A2, CCDC59, TLCD3A, RIMS2, IDUA, ADH5, MAP3K4, XK, FOXC2,
RREB1, BTN2A2, AKAP8L, FBXL12, RFX1, MPIG6B, ATP1A1, EPS8, PLS3, NQO2, PRCP, REG1CP, SLC29A1, NBR1, CACNA1D, ST3GAL6, ITGA5, ENTREP3, PLXDC1, KCNQ2, BSPRY, SLC22A1, PRX, CLEC16A, ATXN2L,
SERPINB13, ZNF586, NOTCH1, GRIK1, C5, NFATC4, ZWILCH, HSP90B1, PKLR, CACNB2, CALM3, PMPCA, KLHL26, MELK, TGFB2, RFPL2, NCR3, TBC1D1, C11orf71, PODXL, PTMA, SSTR3, ARHGAP35, SIKE1, MEIS3P1,
MVB12B, SPINK2, PLP1, DICER1, ITGB3, CDC40, KAT7, PRY, UBE2C, SRC, NPBWR2, ZSCAN2, SLC30A10, UBQLN2, HUS1, SPN, UTP14A, RNASEH2A, WASHC3, ATP13A1, ARID1A, NPY, ANKRA2, SQLE, ICAM3,
SOD2, EDA2R, TMEM97, HNF4G, CD47, CCL25, SOX11, TAF4, HSPH1, INTS9, NPRL3, AHCYL2, PHGDH, ANXA4, AFF1, PAGR1, ANGEL2, PLXNA1, PMP22, EN1, VWA7, ITGA4, SPPL2B, MARS1, PTK2B,
TJAP1, PLSCR2, KHDRBS3, TCP10L3, CCNC, NUP93, APOE, ZSCAN5A, EPHX2, MAP2K2

Down-regulated or lower (66):
ADCY2, AHNAK, ANXA11, APBB2, ARHGAP25, ARID5B, ASB1, ASMT, ATP5PO, ATP6V1C1, ATXN7L1, B3GALT1, BIN1, BLMH, BLOC1S1, BMP6, BNC2, CALM1, CAPN1, CASKIN2, CASP3, CCDC33, CD209, CD81, CGGBP1,
CHD3, CLN3, COMT, COPB2, CYFIP2, DAXX, DDR1, DRAM1, DSP, EIF1AX, ELK4, ERAP1, EYA2, FDFT1, FKBP4, GPAA1, GTF2IRD1, HCN2, HESX1, HLA-DMA, HLA-DRA, JADE2, JMJD6, JPT2, KDSR,
LPGAT1, MBNL1, OXCT1, PIK3R4, POP4, PRKAR1B, PTGS1, RAC2, STAT5B, TMEM267, USP14, WDR26, ZSCAN12, ZSCAN16, ZYX, ZZEF1
